# CPC007 A375 6H-BRD-A58924247-10.0

Organism: Homo sapiens
Source: Enrichr library LINCS L1000 Chem Pert
Set type: genes differentially expressed after treatment with a drug or compound
Resource: https://clue.io/

Up-regulated or higher (99):
- ACD (ACD shelterin complex subunit and telomerase recruitment factor)
- PRAMEF11 (PRAME family member 11)
- TM4SF1 (transmembrane 4 L six family member 1)
- CCL25 (C-C motif chemokine ligand 25)
- PLCE1 (phospholipase C epsilon 1)
- GPR22 (G protein-coupled receptor 22)
- CPD (carboxypeptidase D)
- PHGDH (phosphoglycerate dehydrogenase)
- UTP14A (UTP14A small subunit processome component)
- HSPH1 (heat shock protein family H (Hsp110) member 1)
- TCP11L1 (t-complex 11 like 1)
- PAX4 (paired box 4)
- ANGPT2 (angiopoietin 2)
- LMX1B (LIM homeobox transcription factor 1 beta)
- LAP3 (leucine aminopeptidase 3)
- ARHGEF15 (Rho guanine nucleotide exchange factor 15)
- ADCY2 (adenylate cyclase 2)
- NUDT21 (nudix hydrolase 21)
- RGS9 (regulator of G protein signaling 9)
- CEND1 (cell cycle exit and neuronal differentiation 1)
- ARHGAP19 (Rho GTPase activating protein 19)
- GTF2H3 (general transcription factor IIH subunit 3)
- DICER1 (dicer 1, ribonuclease III)
- BIRC2 (baculoviral IAP repeat containing 2)
- NOTCH1 (notch receptor 1)
- DUSP5 (dual specificity phosphatase 5)
- CD93 (CD93 molecule)
- CCR9 (C-C motif chemokine receptor 9)
- AHNAK (AHNAK nucleoprotein)
- ASRGL1 (asparaginase and isoaspartyl peptidase 1)
- ABR (ABR activator of RhoGEF and GTPase)
- BRD3OS (BRD3 opposite strand)
- PTK2B (protein tyrosine kinase 2 beta)
- LAMB4 (laminin subunit beta 4)
- POLD4 (DNA polymerase delta 4, accessory subunit)
- COL1A1 (collagen type I alpha 1 chain)
- ARHGAP22 (Rho GTPase activating protein 22)
- SMYD3 (SET and MYND domain containing 3)
- ARID4A (AT-rich interaction domain 4A)
- RELB (RELB proto-oncogene, NF-kB subunit)
- CD44 (CD44 molecule (IN blood group))
- KNOP1 (lysine rich nucleolar protein 1)
- ARID5B (AT-rich interaction domain 5B)
- HNRNPM (heterogeneous nuclear ribonucleoprotein M)
- PRY (PTPN13 like Y-linked)
- HOMER2 (homer scaffold protein 2)
- AK2 (adenylate kinase 2)
- KCNQ2 (potassium voltage-gated channel subfamily Q member 2)
- NPHS1 (NPHS1 adhesion molecule, nephrin)
- ADH5 (alcohol dehydrogenase 5 (class III), chi polypeptide)
- ACTL6B (actin like 6B)
- HOXA11 (homeobox A11)
- HEMK1 (HemK methyltransferase 1, mitochondrial release factors N(5)-glutamine)
- KAT7 (lysine acetyltransferase 7)
- ANK1 (ankyrin 1)
- DCAF11 (DDB1 and CUL4 associated factor 11)
- DDX18 (DEAD-box helicase 18)
- BCLAF1 (BCL2 associated transcription factor 1)
- VAV3 (vav guanine nucleotide exchange factor 3)
- DDX28 (DEAD-box helicase 28)
- HSPG2 (heparan sulfate proteoglycan 2)
- CAPZA2 (capping actin protein of muscle Z-line subunit alpha 2)
- TM2D3 (TM2 domain containing 3)
- FOXRED2 (FAD dependent oxidoreductase domain containing 2)
- ARHGAP28 (Rho GTPase activating protein 28)
- CALCRL (calcitonin receptor like receptor)
- TBC1D1 (TBC1 domain family member 1)
- HSP90B1 (heat shock protein 90 beta family member 1)
- DNAI2 (dynein axonemal intermediate chain 2)
- KHDRBS3 (KH RNA binding domain containing, signal transduction associated 3)
- MELK (maternal embryonic leucine zipper kinase)
- DGCR11 (DiGeorge syndrome critical region gene 11)
- NPHS2 (NPHS2 stomatin family member, podocin)
- IGHM (immunoglobulin heavy constant mu)
- REEP5 (receptor accessory protein 5)
- PTPRC (protein tyrosine phosphatase receptor type C)
- DTL (denticleless E3 ubiquitin protein ligase adapter)
- HSD17B11 (hydroxysteroid 17-beta dehydrogenase 11)
- NOX4 (NADPH oxidase 4)
- KIF18B (kinesin family member 18B)
- CEP76 (centrosomal protein 76)
- HDC (histidine decarboxylase)
- OR10H2 (olfactory receptor family 10 subfamily H member 2)
- PROM1 (prominin 1)
- CCND1 (cyclin D1)
- ARHGAP35 (Rho GTPase activating protein 35)
- MARS1 (methionyl-tRNA synthetase 1)
- EPHX2 (epoxide hydrolase 2)
- TANK (TRAF family member associated NFKB activator)
- DECR2 (2,4-dienoyl-CoA reductase 2)
- COL10A1 (collagen type X alpha 1 chain)
- JPT2 (Jupiter microtubule associated homolog 2)
- NPHP4 (nephrocystin 4)
- MAPRE3 (microtubule associated protein RP/EB family member 3)
- FOXC2 (forkhead box C2)
- ZNF586 (zinc finger protein 586)
- APOE (apolipoprotein E)
- LSM14A (LSM14A mRNA processing body assembly factor)
- HNF4G (hepatocyte nuclear factor 4 gamma)

Down-regulated or lower (68):
ADRB3, AICDA, AKR1C1, ALOX5AP, ALX3, ARHGAP25, ARHGAP33, ARHGEF7, ASAP3, ASMT, ATXN7L1, AURKA, BABAM2, BBLN, BCAT1, BEND5, BUB1, CACNB1, CALM1, CASP6, CD55, CDC14B, CLDN11, CLN3, CMA1,
COPB2, CRYZ, CTSD, CUL4A, DDR2, DEPDC5, DHRS2, DNAJB12, DPT, EGFR, ENPP1, ESRRA, FAM53B, FLOT1, FXYD7, GABRA4, GGA1, HAND2, HBB, HDLBP, HLA-DMA, HLA-DRA, HSD17B12, IDH2, INPP1,
KIF14, LPGAT1, MSH6, NFIL3, NPRL2, OXA1L, OXCT1, PCM1, PLSCR1, RETREG2, RPN1, TDRD3, TMEM230, TP53BP1, UBE3C, ZSCAN5A, ZSWIM1, ZWINT
